# RORA TRUNCATION MOUSE GSE20646 CREEDSID GENE 2393 UP

Organism: Mus musculus (genes given as human orthologs)
Source: ChEA3 benchmark signatures
Content: genes that go up after a single transcription factor is knocked out, knocked down or overexpressed (GEO study)

Genes (187):
ABHD16A, ABRA, ACTR1B, ACVR2B, ADAMTS5, ADCY9, AGPAT5, AIMP2, ALDH1A1, ANKRD1, ANKRD34A, AVIL, BHLHE40, BMI1, BTBD1, BTBD6, C1QC, C1QTNF4, CACNG6, CALM2, CAP1, CAPN5, CASR, CAT, CCDC50,
CDCA7, CELSR2, CENPN, CETN2, CLDN25, COL7A1, CPE, CPTP, CTNNBL1, CYB5B, DBP, DDAH1, DDIT4L, DES, DKK3, DNASE1L1, DPEP3, DPYS, DUSP1, DUSP10, DYNLL1, EEF1AKMT1, EFNA1, EIF1AX, EMC3,
EPDR1, ERMN, EVI2A, F7, FAM131A, FAM167A, FAM78A, FCHSD2, FEM1B, FHOD1, FIBCD1, GCK, GDF11, GEM, GFER, GPSM2, GPX3, GSTT1, H2AP, HES1, HEXIM1, HFE, HHEX, HOXA6, HOXC10,
HPS6, HSPH1, HTT, IGFBP5, ITPKA, KATNAL2, KCNA7, KCNIP3, KCTD15, KY, LGALS1, LRRC38, LYN, MAF, MAGED2, MAMSTR, MAPK14, MBD3L1, MC3R, MEOX2, METTL24, MMP2, MOCS2, MOGS, MPI,
MSL1, MSS51, MYPOP, NES, NEUROG2, NKAIN1, NOCT, NOL12, NQO2, NR1I3, NREP, NXPE2, ORC1, PCSK6, PDP1, PEBP1, PF4, PHKA1, PHPT1, PITPNA, PLA2G10, PLEKHB1, PLPP7, POLE4, POMP,
POPDC2, PRKAG2, PRSS42P, QSER1, RAB11FIP5, RALA, RASD2, RASSF3, RBP7, REEP5, RIIAD1, ROM1, RPIA, RRAD, RRAGD, SACK1D, SCEL, SERTAD3, SH3RF2, SHISA2, SLC22A4, SLC25A25, SLC38A3, SLC6A8, SMARCD3,
SMYD2, SORL1, SPARCL1, SPINK7, SSTR2, STAB2, STBD1, SYCE2, SYNGR2, SYNPO2L, SYT9, TAS1R1, TCEAL5, TECTA, TESPA1, TEX2, TFDP1, TFRC, TGFB1, TMCC2, TMEM100, TMEM134, TMEM234, TMEM98, TNFRSF1A,
TNK2, TNNT2, TOB1, UBAP1L, UBQLN4, USH1C, VEGFA, WDSUB1, WNT3A, ZBTB12, ZFP42, ZRANB3
